# Genes Enriched In Microglia Vs Astrocytes Or Oligodendrocytes PMID23954174

Organism: Mus musculus
Source: Enrichr library HDSigDB Mouse 2021
Set type: gene signatures collected for Huntington's disease research
Resource: https://www.hdinhd.org/

Genes (990):
Aagab, Abca9, Abcc3, Abhd12, Abhd15, Abi3, Abracl, Acads, Accs, Acox3, Acp2, Acsl4, Acsl5, Actr2, Adap2, Adcy7, Adgre1, Adora3, Adrb2, Afg2b, Agap2, Aif1, Akap13, Akip1, Akna,
Aldh16a1, Alg8, Alox5, Alox5ap, Amz1, Anapc15-ps, Ang6, Ankrd44, Anxa3, Apobec1, Apobr, Arap1, Arap3, Arhgap22, Arhgap25, Arhgap30, Arhgap4, Arhgap45, Arhgap9, Arhgdib, Arhgef6, Arid3a, Arid3b, Arl5b, Arl5c,
Armc3, Arpc1b, Arpc3, Arpc4, Arrb2, Arrdc1, Arrdc4, Asah1, Asap3, Ascc2, Atf1, Atf3, Atmin, Atp6v1c1, Atp8a2, AW551984, B2m, B3galnt1, B3gnt2, B4galt1, Bach1, Bank1, Basp1, Batf, Batf3,
Baz1a, Bbc3, Bbs9, Bcl3, Bco2, Bcor, Bend6, Bid, Bin2, Birc3, Blnk, Blvrb, Bmf, Bmyc, Bst2, Btbd19, Btg2, Btk, C1qa, C1qb, C1qc, C3ar1, C5ar1, C5ar2, Cacna1s,
Calhm2, Camk1, Camk1d, Camkk2, Capn3, Capza1, Capza2, Capzb, Casp1, Casp4, Casp8, Cbarp, Cbfa2t3, Ccdc106, Ccdc86, Ccdc88b, Ccdc93, Ccl2, Ccl24, Ccl4, Ccl5, Ccl7, Ccl8, Ccnd1, Ccnl1,
Ccr5, Ccr7, Ccrl2, Cd14, Cd274, Cd300c, Cd33, Cd37, Cd48, Cd52, Cd53, Cd68, Cd74, Cd79b, Cd80, Cd83, Cd86, Cdh18, Cdk5r1, Cdt1, Cebpa, Cebpb, Cebpd, Cebpg, Cenpo,
Cep152, Cep68, Cfhr4, Cflar, Cgas, Chst7, Chsy1, Cib2, Cited2, Cklf, Clec7a, Clgn, Clic1, Clint1, Clip1, Cln8, Cmtm3, Cmtm6, Cmtm7, Cndp2, Cnot8, Col27a1, Colgalt1, Commd8, Comtd1,
Coro1a, Cotl1, Cox6a2, Cracr2b, Cradd, Creg1, Crlf2, Cryba4, Crybb1, Cryl1, Csf2ra, Csf2rb2, Csk, Csrnp1, Cst7, Ctc1, Ctps2, Ctsa, Ctsc, Ctsd, Ctsh, Ctsl, Ctsz, Cttnbp2nl, Cux1,
Cx3cr1, Cxcl10, Cxcl16, Cyb561a3, Cyba, Cyfip1, Cysltr1, Cyth4, Dab2, Daglb, Dap, Dapp1, Dbnl, Dctpp1, Ddx21, Ddx31, Def6, Dennd1c, Dennd4b, Dgkd, Dglucy, Diaph2, Dmtn, Dnaaf3, Dock11,
Dock2, Dock8, Dok1, Dok3, Dpysl5, Dtnbp1, Dtx3l, Dtx4, Duoxa1, Dusp1, Dusp2, Dusp6, Dynlt2b, Dyrk2, E2f2, Ebf3, Ebi3, Ece2, Ecscr, Edem1, Eef1b2, Eef2k, Efhd2, Egr1, Egr2,
Ehbp1l1, Ehd4, Ehmt1, Eif3e, Eif4b, Eif4e2, Eif4ebp1, Elf1, Elk3, Eml4, Emp3, Enc1, Engase, Entpd1, Epb41l2, Epha2, Erf, Etv3, Etv6, Evl, F11r, F13a1, Fam110a, Fam111a, Fam117b,
Fam167b, Fam3a, Fam72a, Fam89a, Fam91a1, Fau, Fblim1, Fbxw4, Fcer1g, Fcgr2b, Fchsd2, Fermt3, Fes, Fez2, Fgd2, Fhod1, Fkbp5, Fkbp7, Fli1, Fmnl3, Folr2, Fos, Fosb, Gabpb1, Gadd45b,
Gal3st4, Galk2, Galnt10, Galnt12, Garnl3, Gcnt1, Gdf15, Gem, Gimap1, Gimap6, Gmfg, Gmip, Gna15, Gng10, Gng2, Gngt2, Gnl3, Gns, Golga7b, Golm1, Gp9, Gpr132, Gpr160, Gpr183, Gpr34,
Gpr84, Gpsm3, Gpx1, Grap, Grb2, Grk2, Grn, Gsdmd, Gsg1, Gspt1, Gtf2h2, Gusb, Gxylt2, H6pd, Hacd4, Haus4, Havcr2, Hcar2, Hck, Hcls1, Hcst, Hdlbp, Heatr1, Heatr5a, Heca,
Herc2, Herpud1, Hexa, Hexb, Hfe, Hhex, Hif1a, Hilpda, Hk2, Hk3, Hltf, Hmga1, Hmgb2, Hmox1, Hpcal1, Hpgd, Hpgds, Hpn, Hps3, Hps4, Hspa1a, Hspb3, Htra2, Hvcn1, Icam1,
Ier2, Ier3, Ier5, Iffo1, Ifi30, Ifi35, Ifnar2, Ifngr1, Ifngr2, Ifrd1, Igbp1, Igsf6, Ikzf1, Il10ra, Il10rb, Il16, Il17ra, Il1a, Il1b, Il21r, Il4i1, Il6, Incenp, Inip, Inpp5d,
Ints6l, Irf1, Irf2, Irf5, Irf8, Isoc1, Isyna1, Itga9, Itgam, Itgax, Itgb2l, Itgb3, Itgb5, Itpkc, Itprip, Itpripl2, Ivns1abp, Jade2, Jak3, Jpt1, Jun, Junb, Jund, Kcna4, Kcnk12,
Kcnk6, Kctd12, Kctd20, Kdm2b, Kdm6b, Khk, Klf10, Klhl6, Klk8, Lag3, Lair1, Laptm5, Large1, Lat2, Lbx2, Lcp1, Lcp2, Lefty1, Lgals3, Lgals9, Lgmn, Lhfpl2, Limd2, Lmnb1, Lmo2,
Lpar6, Lpcat2, Lpin2, Lpxn, Lrba, Lrch1, Lrch4, Lrrc25, Lrrc3, Lrrfip1, Lrrk1, Lrwd1, Lsp1, Lst1, Ltb, Ltc4s, Ly6e, Ly86, Ly96, Lyl1, Lyn, Maf, Mafb, Maff, Mafk,
Malt1, Maml3, Man1a2, Man1c1, Man2b1, Man2b2, Map3k1, Map3k14, Map3k3, Map3k8, Mapk14, Mapk6, Mapkapk2, Marcks, Marcksl1, Matk, Mbnl1, Mcfd2, Mcl1, Mcm3, Med11, Mef2a, Mef2c, Mfng, Mfsd1,
Mfsd12, Mgat4a, Mgl2, Mideas, Mitf, Mknk1, Mknk2, Mlph, Mlxipl, Mob1a, Mob3a, Mogs, Morc3, Mov10, Mpi, Mrc1, Mrpl52, Ms4a7, Msn, Mtcl2, Mthfs, Mtr, Mtss1, Mvp, Myadml2,
Myd88, Myh9, Myl2, Mylip, Myo1f, Myo1g, Myo7a, Nab2, Naglu, Nagpa, Nans, Nbeal2, Ncaph, Ncf1, Ncf2, Ncf4, Nckap1l, Nek6, Nek7, Neurl3, Nfam1, Nfatc1, Nfatc2, Nfe2l2, Nfkb1,
Nfkb2, Nfkbia, Nfkbib, Nfkbid, Nfkbie, Nfkbiz, Nfya, Nhp2, Niban1, Ninj1, Nkg7, Nmt1, Noc2l, Nolc1, Npc2, Npl, Nr4a1, Nrbf2, Nrm, Nrp2, Nrros, Ntpcr, Nuak2, Numb, Nup153,
Nus1, Ogfrl1, Olfml3, Orai2, Osbpl11, Osgin1, Osm, Ostf1, Otulin, Otulinl, P2rx7, P2ry12, P2ry13, P2ry6, P3h2, Pabpc1, Pacsin2, Pafah1b3, Panx1, Parp1, Parp10, Parp14, Parp9, Parvg, Pde1b,
Pde3b, Pdgfb, Pdk1, Pecr, Per1, Pf4, Pfdn5, Pfkfb3, Pfn1, Pfpl, Pgd, Phf23, Phka2, Phyhd1, Picalm, Piezo1, Pik3cb, Pik3cg, Pik3r5, Pik3r6, Pilrb2, Pim1, Pkn1, Pknox1, Pla2g15,
Pla2g4a, Plau, Plaur, Plbd1, Plcg2, Plcl2, Pld3, Pld4, Plek, Plekha2, Plekha8, Plekho1, Plk3, Plod3, Plscr3, Plxdc1, Plxdc2, Plxna4, Plxnb2, Pmaip1, Pmepa1, Pnpo, Pnrc1, Poc1b, Pold4,
Pon3, Pou2f2, Ppfia4, Ppm1h, Ppp1r14bl, Ppp1r15a, Ppt1, Prcp, Prkcb, Prkcd, Pros1, Prxl2b, Psmb10, Psmb8, Psmb9, Psme1, Ptafr, Ptbp3, Ptgs1, Ptgs2, Ptk2b, Ptp4a2, Ptpn1, Ptpn18, Ptpn6,
Ptprc, Ptpre, Ptprj, Ptpro, Pycard, Pyroxd2, Rab11fip5, Rab20, Rab32, Rab3il1, Rab3ip, Rab43, Rab8b, Rabgef1, Rac2, Rac3, Ralb, Ralgps1, Rap1b, Rap1gds1, Rapgef5, Rapgef6, Rasa4, Rasal3, Rasgef1b,
Rassf5, Rbm33, Rbm47, Rcbtb2, Rcc2, Rcsd1, Relb, Renbp, Rgl1, Rgl2, Rgmb, Rgs1, Rgs10, Rgs14, Rgs19, Rgs2, Rhbdf2, Rilpl1, Rilpl2, Rinl, Rmi1, Rnase4, Rnasel, Rnf128, Rnf149,
Rnf150, Rnf19b, Rnf2, Rogdi, Rp2, Rpl12, Rpl18a, Rpl22, Rpl23a, Rpl28, Rpl30, Rpl36a, Rpl37a, Rpl39, Rpl5, Rplp0, Rplp1rt, Rplp2-ps1, Rps11, Rps12, Rps15a, Rps18, Rps19, Rps27, Rps28,
Rps29, Rps6ka1, Rps7, Rps9, Rptor, Rragc, Rrbp1, Rreb1, Rtn1, Rtn4rl1, Runx1, S100a8, S100a9, Sall1, Samhd1, Samsn1, Sap25, Sash3, Sbno2, Scamp2, Scarf2, Scn1b, Scoc, Sdcbp, Sdf2l1,
Selplg, Sema4d, Senp2, Serp1, Serpine1, Serpinf1, Sfmbt1, Sgpl1, Sh2b2, Sh2b3, Sh2d3c, Sh3bp1, Sh3bp2, Sh3tc1, Sipa1, Sipa1l1, Sipa1l2, Skap2, Skil, Sla, Slamf9, Slc10a3, Slc11a1, Slc12a6, Slc15a3,
Slc16a3, Slc16a6, Slc17a9, Slc25a25, Slc25a37, Slc25a45, Slc29a1, Slc29a3, Slc2a5, Slc2a6, Slc35h1, Slc37a2, Slc38a1, Slc39a4, Slc40a1, Slc41a3, Slc46a3, Slc4a7, Slc5a10, Slc7a7, Slc7a8, Slc9a7, Slco2b1, Slco4a1, Smad3,
Smagp, Smap2, Sncaip, Snn, Snrnp35, Snrpb2, Snx18, Snx20, Snx5, Socs3, Sord, Sowahc, Sox4, Sp140, Spata13, Spi1, Spint1, Spty2d1, Sqor, Srgap2, Srgn, Srsf9, Ssh2, Ssr4, St3gal2,
St3gal5, St3gal6, Stab1, Stard3, Stat6, Sting1, Stk10, Stk11ip, Stx2, Stx7, Sumf1, Suv39h2, Syk, Syngr1, Syngr2, Tacc1, Tagap, Tal1, Tapbp, Tapbpl, Tbc1d22a, Tbc1d31, Tbc1d9, Tbpl1, Tbxas1,
Tcirg1, Tec, Tent5a, Tent5c, Tep1, Tesl2, Tfe3, Tgfb1, Tgfbr1, Tgfbr2, Tgif1, Tgm2, Tgs1, Tifa, Tk2, Tln1, Tln2, Tlr1, Tlr2, Tlr4, Tlr6, Tlr7, Tm6sf1, Tmc6, Tmem119,
Tmem131l, Tmem141, Tmem229b, Tmem268, Tmem273, Tmem35b, Tmem37, Tmem86a, Tmem88, Tmprss3, Tnf, Tnfaip3, Tnfaip8l2, Tnfrsf11a, Tnfrsf12a, Tnfrsf17, Tnfrsf1a, Tnfrsf1b, Tnfrsf21, Tnfsf13b, Tnfsf9, Tnip2, Tnni2, Top3a, Tor4a,
Tpst2, Tpt1, Traf3ip3, Traf5, Trappc14, Trem2, Trex1, Trib1, Trim14, Trim27, Trit1, Trpv2, Tspan18, Tspan32, Tspan33, Tspan4, Ttf2, Tubb6, Twf2, Txnip, Txnrd2, Tyk2, Tyrobp, Uap1l1, Uba7,
Ubash3b, Ube2j1, Ubtd1, Ucp2, Ucp3, Ulk2, Unc13d, Unc93b1, Upk1b, Usf2, Usp12, Usp3, Uvrag, Vamp8, Vasp, Vav1, Vcpkmt, Vipr1, Vps18, Vps37b, Vps9d1, Vrk2, Vsir, Was, Wasf2,
Wdfy4, Wdr43, Wdr81, Whrn, Wipf1, Ywhah, Zbtb18, Zfas1, Zfhx3, Zfp36, Zfp90, Zfyve19, Znrf2, Zscan18, Zyx

Study: PMID:23954174
